Perturb_6047_KD_PHB_SRP271175
Homo sapiens, Harmonizome dataset PerturbAtlas Signatures of Differentially Expressed Genes for Gene Perturbations

KD perturbation targeting PHB in fibroblasts BJ cell line (Study accession: SRP271175) (PerturbAtlas)

Set type: gene perturbation
Association: gene-gene perturbation associations by differential expression of gene A following perturbation of gene B
Measurement: gene expression by RNA-seq

Increased expression (100):
SET, RBM6, SEMA5A, TOB1, EIF5B, CDC42, MARCHF6, COLGALT1, SBNO1, NF2, BICC1, CRIM1, ANKRD10, TACC1, ABCA1, GOLIM4, DPYSL2, NEMF, DIO2, UBE2B, NUDT19, MDM2, ARRDC3, TLK1, TTC39C,
TMEM245, TMEM41B, ATP2B4, PPP1CB, CNTN1, TOR1AIP2, STRN3, RAB31, RAB3B, ZC3HAV1, FKBP9, PRKCA, ARHGAP1, ARF6, DCBLD2, TMTC3, MTDH, TNRC6B, C6orf62, GOLGA3, SRSF6, DNAJC3, MIER1, RHOBTB3, STAT2,
PTPN14, ANP32E, GLG1, KIF3B, SGPL1, MIDEAS, SERINC5, EPRS1, ADNP, SCAF11, MARCKS, VPS53, MAP3K20, BROX, PSMB4, PPP3CA, MAP1B, ADAM19, MEIS1, KCTD10, CHP1, SKIL, TSPYL1, YWHAB, AXL,
KPNA6, PPP6R3, PXDN, NPEPPS, WNT5A, DDAH1, NLRP6, CNOT9, CTTN, EIF2S3, CACUL1, CAMK2N1, GPRC5A, FAM114A1, FNIP1, SEC22B, PIP4K2A, TULP4, USP22, TIMP3, PAFAH1B2, HS3ST3B1, REEP3, CCNI, NABP1

Decreased expression (100):
- PCGF1 (polycomb group ring finger 1)
- NUDT1 (nudix hydrolase 1)
- PEX16 (peroxisomal biogenesis factor 16)
- FASTKD4 (FASTK mitochondrial RNA regulator 4)
- MTLN (mitoregulin)
- GSTM4 (glutathione S-transferase mu 4)
- TM4SF1 (transmembrane 4 L six family member 1)
- CYB561D2 (cytochrome b561 family member D2)
- MCEE (methylmalonyl-CoA epimerase)
- MED20 (mediator complex subunit 20)
- SDHAF2 (succinate dehydrogenase complex assembly factor 2)
- DNALI1 (dynein axonemal light intermediate chain 1)
- HEXIM1 (HEXIM P-TEFb complex subunit 1)
- OLFM4 (olfactomedin 4)
- DCP1B (decapping mRNA 1B)
- UQCC5 (ubiquinol-cytochrome c reductase complex assembly factor 5)
- TMEM218 (transmembrane protein 218)
- IGF2BP3 (insulin like growth factor 2 mRNA binding protein 3)
- ZSCAN26 (zinc finger and SCAN domain containing 26)
- WDR54 (WD repeat domain 54)
- TGFBRAP1 (transforming growth factor beta receptor associated protein 1)
- SNRNP25 (small nuclear ribonucleoprotein U11/U12 subunit 25)
- NT5C2 (5'-nucleotidase, cytosolic II)
- NPRL2 (NPR2 like, GATOR1 complex subunit)
- CDA (cytidine deaminase)
- GOLGA7 (golgin A7)
- NARS2 (asparaginyl-tRNA synthetase 2, mitochondrial)
- GON7 (GON7 subunit of KEOPS complex)
- POP5 (POP5 ribonuclease P/MRP subunit)
- PCCA (propionyl-CoA carboxylase subunit alpha)
- AIMP2 (aminoacyl tRNA synthetase complex interacting multifunctional protein 2)
- SLC61A1 (solute carrier family 61 member 1)
- NTHL1 (nth like DNA glycosylase 1)
- RPL23 (ribosomal protein L23)
- SNRNP35 (small nuclear ribonucleoprotein U11/U12 subunit 35)
- COMMD5 (COMM domain containing 5)
- GNPDA2 (glucosamine-6-phosphate deaminase 2)
- RNF25 (ring finger protein 25)
- RNF113A (ring finger protein 113A)
- EOLA2 (endothelium and lymphocyte associated ASCH domain 2)
- SNRPN (small nuclear ribonucleoprotein polypeptide N)
- ACOT8 (acyl-CoA thioesterase 8)
- ACOT2 (acyl-CoA thioesterase 2)
- TFPT (TCF3 fusion partner)
- BBS9 (Bardet-Biedl syndrome 9)
- MRPL2 (mitochondrial ribosomal protein L2)
- TMEM234 (transmembrane protein 234)
- CDK5 (cyclin dependent kinase 5)
- ZNF576 (zinc finger protein 576)
- UQCC4 (ubiquinol-cytochrome c reductase complex assembly factor 4)
- LPCAT3 (lysophosphatidylcholine acyltransferase 3)
- DPM3 (dolichyl-phosphate mannosyltransferase subunit 3, regulatory)
- POLR3K (RNA polymerase III subunit K)
- SCRN2 (secernin 2)
- SLC52A1 (solute carrier family 52 member 1)
- AAMDC (adipogenesis associated Mth938 domain containing)
- RFX5 (regulatory factor X5)
- TMEM101 (transmembrane protein 101)
- POLDIP2 (DNA polymerase delta interacting protein 2)
- PYCARD (PYD and CARD domain containing)
- NGF (nerve growth factor)
- RPS27 (ribosomal protein S27)
- GPKOW (G-patch domain and KOW motifs)
- ALKBH7 (alkB homolog 7, RNA demethylase)
- ST7 (suppression of tumorigenicity 7)
- QPCT (glutaminyl-peptide cyclotransferase)
- POMT1 (protein O-mannosyltransferase 1)
- RFC2 (replication factor C subunit 2)
- DCXR (dicarbonyl and L-xylulose reductase)
- H1-2 (H1.2 linker histone, cluster member)
- CHCHD6 (coiled-coil-helix-coiled-coil-helix domain containing 6)
- CHCHD5 (coiled-coil-helix-coiled-coil-helix domain containing 5)
- ETFRF1 (electron transfer flavoprotein regulatory factor 1)
- TAPBPL (TAP binding protein like)
- KRT17 (keratin 17)
- NDUFA13 (NADH:ubiquinone oxidoreductase subunit A13)
- SUGP1 (SURP and G-patch domain containing 1)
- TXNDC12 (thioredoxin domain containing 12)
- MPP1 (MAGUK p55 scaffold protein 1)
- PRPS1 (phosphoribosyl pyrophosphate synthetase 1)
- PMVK (phosphomevalonate kinase)
- H2BC21 (H2B clustered histone 21)
- COQ9 (coenzyme Q9)
- MGMT (O-6-methylguanine-DNA methyltransferase)
- RNF5 (ring finger protein 5)
- SIRAL1 (SIR2 antiphage like 1)
- DHRS4 (dehydrogenase/reductase 4)
- SLC25A26 (solute carrier family 25 member 26)
- NUDT22 (nudix hydrolase 22)
- MGST2 (microsomal glutathione S-transferase 2)
- DHRS7B (dehydrogenase/reductase 7B)
- PDGFRL (platelet derived growth factor receptor like)
- PAFAH1B3 (platelet activating factor acetylhydrolase 1b catalytic subunit 3)
- CCDC28B (coiled-coil domain containing 28B)
- CD82 (CD82 molecule)
- ANXA3 (annexin A3)
- SAYSD1 (SAYSVFN motif domain containing 1)
- CSTF2 (cleavage stimulation factor subunit 2)
- RAB7B (RAB7B, member RAS oncogene family)
- TUSC2 (tumor suppressor 2, mitochondrial calcium regulator)
